# CPC006 U937 6H-mw-a1-12-10.0

Organism: Homo sapiens
Source: Enrichr library LINCS L1000 Chem Pert
Set type: genes differentially expressed after treatment with a drug or compound
Resource: https://clue.io/

Up-regulated or higher (138):
COPZ2 ZNF451 CD44 CEP76 IGHM ABCA6 CD93 ACTG1 TADA3 TCP11L1 P2RY2 PPP2R5A SYNRG DDX31 SLC25A13 PRKCI HSP90B1 ALDH1A2 MELK ABR USP7 AAGAB EXT1 MPZL1 CILP
HOMER2 APBA1 NR0B2 SYTL2 CA3 ADCYAP1 GZMK DICER1 CREB1 KLHL9 BMAL1 RENBP MTCL1 LRTM1 TM4SF1 PMP22 HSPH1 RBM8A AURKA ANKRD12 ARHGAP19 BMP10 PTK2B CLCNKB ISG20L2
PMEPA1 RBCK1 PIGF COPZ1 ACAA2 COPS8 HUS1 ARIH1 KIF18B CAPRIN1 DNMT3L MLEC ZNF586 NASP CMAS ATXN10 TAF4 AASS NR0B1 NUDT9 ADH5 FSD1 TBC1D9B C1QA STUM
CAPG HMOX1 PEA15 ATP5MJ NR3C1 CCZ1 MTHFD2 FAM149B1 TBC1D1 PKLR CUL4B EXOSC4 CUL5 HUNK ADAM17 ENDOU FRMPD4 KCNMA1 DMWD CLDN15 KRT38 PSORS1C2 TIMP3 CRBN GCLC
P2RY14 CPD USP15 COL2A1 CCKAR ATOSB CYP51A1 CCT8L2 CPSF4 HTT HACL2 DPT UMPS PHKA1 APOE NPBWR2 CCL2 COPS7B PBX1 MPP3 ABCA5 SIGLEC8 CD164 IDH3A SHTN1
IGFALS WSB1 BTD LAMP2 EPS8 RPS16 KAT8 FOXC2 ITM2B PLCE1 WFDC8 CACNA1I GJB5

Down-regulated or lower (94):
- DOT1L (DOT1 like histone lysine methyltransferase)
- PPP1R17 (protein phosphatase 1 regulatory subunit 17)
- SIKE1 (suppressor of IKBKE 1)
- EAF2 (ELL associated factor 2)
- PRLH (prolactin releasing hormone)
- DHRS12 (dehydrogenase/reductase 12)
- TRIB1 (tribbles pseudokinase 1)
- ZNF862 (zinc finger protein 862)
- ASAP3 (ArfGAP with SH3 domain, ankyrin repeat and PH domain 3)
- CIB2 (calcium and integrin binding family member 2)
- DLGAP1 (DLG associated protein 1)
- ESS2 (ess-2 spliceosome associated protein)
- HPCAL4 (hippocalcin like 4)
- AMBP (alpha-1-microglobulin/bikunin precursor)
- HLA-DPA1 (major histocompatibility complex, class II, DP alpha 1)
- HRH3 (histamine receptor H3)
- ACTC1 (actin alpha cardiac muscle 1)
- ATP5PO (ATP synthase peripheral stalk subunit OSCP)
- FBP2 (fructose-bisphosphatase 2)
- TCEA2 (transcription elongation factor A2)
- AMBN (ameloblastin)
- FBXW4P1 (F-box and WD repeat domain containing 4 pseudogene 1)
- CALM1 (calmodulin 1)
- IFNA2 (interferon alpha 2)
- BTC (betacellulin)
- TSR3 (TSR3 ribosome maturation factor)
- CD68 (CD68 molecule)
- ARID1A (AT-rich interaction domain 1A)
- CRYZL1 (crystallin zeta like 1)
- GFRA2 (GDNF family receptor alpha 2)
- GATA3 (GATA binding protein 3)
- ETV1 (ETS variant transcription factor 1)
- CYB5R4 (cytochrome b5 reductase 4)
- ADPRH (ADP-ribosylarginine hydrolase)
- CRELD1 (CRELD disulfide isomerase 1)
- PODXL (podocalyxin like)
- FAM13A (family with sequence similarity 13 member A)
- LPGAT1 (lysophosphatidylglycerol acyltransferase 1)
- EML3 (EMAP like 3)
- CRIPT (CXXC repeat containing interactor of PDZ3 domain)
- DCTN5 (dynactin subunit 5)
- CTR9 (CTR9 component of Paf1/RNA polymerase II complex)
- DDX52 (DExD-box helicase 52)
- ADGRE5 (adhesion G protein-coupled receptor E5)
- TNFRSF4 (TNF receptor superfamily member 4)
- HSD17B12 (hydroxysteroid 17-beta dehydrogenase 12)
- PAX8 (paired box 8)
- CTNND1 (catenin delta 1)
- ARID3B (AT-rich interaction domain 3B)
- ASF1B (anti-silencing function 1B histone chaperone)
- AMACR (alpha-methylacyl-CoA racemase)
- NPEPL1 (aminopeptidase like 1)
- CNOT6 (CCR4-NOT transcription complex subunit 6)
- COL1A1 (collagen type I alpha 1 chain)
- CDK1 (cyclin dependent kinase 1)
- ATP2C1 (ATPase secretory pathway Ca2+ transporting 1)
- CPS1 (carbamoyl-phosphate synthase 1)
- NTRK2 (neurotrophic receptor tyrosine kinase 2)
- ATXN7L1 (ataxin 7 like 1)
- PLXNA1 (plexin A1)
- TARBP1 (tRNA guanosine 2 -O-methyltransferase TARBP1)
- BNIP3L (BCL2 interacting protein 3 like)
- ACAT1 (acetyl-CoA acetyltransferase 1)
- RAI14 (retinoic acid induced 14)
- ADAMTS2 (ADAM metallopeptidase with thrombospondin type 1 motif 2)
- HMG20B (high mobility group 20B)
- FOXG1 (forkhead box G1)
- CCN2 (cellular communication network factor 2)
- PSMA7 (proteasome 20S subunit alpha 7)
- ADAM20 (ADAM metallopeptidase domain 20)
- SATB1 (SATB homeobox 1)
- CEBPE (CCAAT enhancer binding protein epsilon)
- ABLIM1 (actin binding LIM protein 1)
- ERN1 (endoplasmic reticulum to nucleus signaling 1)
- CD24 (CD24 molecule)
- AGAP2 (ArfGAP with GTPase domain, ankyrin repeat and PH domain 2)
- CASP6 (caspase 6)
- ASB9 (ankyrin repeat and SOCS box containing 9)
- GNPDA1 (glucosamine-6-phosphate deaminase 1)
- CALCOCO1 (calcium binding and coiled-coil domain 1)
- DHRS2 (dehydrogenase/reductase 2)
- CPNE6 (copine 6)
- NQO2 (N-ribosyldihydronicotinamide:quinone dehydrogenase 2)
- C9 (complement C9)
- PLXDC1 (plexin domain containing 1)
- DEPDC5 (DEP domain containing 5, GATOR1 subcomplex subunit)
- C1orf54 (chromosome 1 open reading frame 54)
- ANGPT2 (angiopoietin 2)
- DKC1 (dyskerin pseudouridine synthase 1)
- FERMT2 (FERM domain containing kindlin 2)
- CYP3A43 (cytochrome P450 family 3 subfamily A member 43)
- ITFG1 (integrin alpha FG-GAP repeat containing 1)
- BABAM2 (BRISC and BRCA1 A complex member 2)
- GM2A (ganglioside GM2 activator)
